Organism: Homo sapiens
Source: CM4AI KOLF21J CRISPRi Gene Perturbation Atlas, Harmonizome

Up-regulated genes (240):
ACAA1, ACE2, ACOT12, ACSM4, ADAM18, ADRB3, AKR1D1, ALDH3A1, ALG10B, APOL1, AQP6, ASCL5, ASPA, ATP5MGL, B4GALNT2, BAHCC1, BDKRB2, BMP3, C1orf21, C1orf232, C20orf144, C2orf80, C3orf22, C7orf57, CABP5,
CACTIN, CALML6, CATIP, CCAR2, CCDC125, CCDC166, CCDC187, CCDC27, CCNB3, CD24, CDC14C, CDH17, CEACAM16, CEL, CEND1, CFAP161, CFAP54, CHRM4, CHRNB3, CIDEA, CIMAP1D, CLEC12A, CLRN1, CNTNAP4, COLEC10,
COQ8B, COX6A2, CPED1, CRBN, CREBRF, CRH, CSTL1, CTAGE4, CTAGE9, CXCL1, CXorf38, CYP2W1, CYP3A4, DHH, DHX36, DLX6, DNAH3, DPY19L2, DUSP29, ECH1, ECM1, EDN3, EIF2S1, ELMO3, EMX2,
EPO, ERN2, ESCO1, EZHIP, FABP12, FAM180A, FAM222A, FATE1, FGF7, FNDC9, GALNT15, GDAP1, GFI1B, GGN, GLI2, GLT6D1, GML, GMPS, GOLGA8M, GOLGA8N, GPR68, GSX1, GYS2, HLX, HOPX,
HRG, HSD17B13, HSPB2, HSPB9, HTR3C, HTRA4, IFNGR1, IGFLR1, IL16, IL21R, ITGAM, KCNF1, KIF12, KLK2, KLRF1, LAMB3, LGALS3, LINS1, LMOD2, LORICRIN, LRRC70, LY9, LY96, MAK16, MATR3,
MEX3C, MINAR2, MRLN, MS4A1, MS4A15, MS4A5, MSX1, MTLN, MTTP, MUCL1, MYBPHL, MYEOV, MYOCOS, NDP, NDUFA2, NEUROD4, NLGN2, NMUR1, NT5C1A, NUCKS1, NXF2B, NXNL1, ODAPH, OR2B11, OR2I1,
OR52I2, OR8A1, OTOL1, PAPOLB, PAX4, PAX5, PCDHA13, PCDHA6, PCMTD2, PDF, PDSS2, PMCH, PPEF2, PRAP1, PRL, PRSS55, PRSS57, PSCA, PTGS2, RAD23A, RADX, RANBP6, RFX6, RHCE, RPEL1,
RS1, SCFD1, SELENOT, SFTPB, SIGLEC5, SIX2, SLC18A3, SLC25A46, SLC28A3, SLC35E2B, SLC75A1, SLC9C2, SLFN14, SLITRK1, SNX22, SORCS1, SOSTDC1, SPACA5, SPATA31C2, SPTBN5, ST6GALNAC2, STPG1, TAL2, TAP1, TAS2R5,
TBC1D3I, TCN1, TCP11L2, TGM6, THBS2, THTPA, TICAM1, TMEM176A, TMEM259, TMIGD2, TMT1B, TNFRSF13B, TNNI1, TOMM20L, TPPP, TPPP3, TPRX1, TREML1, TRIM10, TRIM55, TRIM74, TSPAN8, TSTD1, TTC1, TXLNG,
U2AF1L4, UBE2M, UROC1, UTS2B, VN1R2, WDR73, XAF1, XCL2, ZBTB20, ZC3H11D, ZNF461, ZNF483, ZNF556, ZNF846, ZSCAN30

Silenced gene: TOMM6
